Cell-essential genes in A2780cis
Homo sapiens, BioGRID ORCS

Genes with a Scaled Bayesian Factor (BF) greater than 0 were identified as fitness genes (hits) for this cell line in this CRISPR screen. The modified BAGEL analysis computed gene-level BFs by the sgRNAs by averaging them instead of summing them. A 5% FDR threshold was used.

Cells: A2780cis (Ovary Adenocarcinoma Cell Line)
Setup: Timecourse, 14 Days
Phenotype: cell proliferation
Library: Human CRISPR Library v.1.1 (CRISPRn, knockout, Cas9)
Format: Pool, negative selection
Genes scored: 17995
Analysis: BAGEL
Hit criterion: Score.1 (Bayes Factor) > 0.0
Study: Behan FM (2019), PMID 30971826

Hits (1358):
NOP58, HINFP, ALG2, RPL27A, COPB2, WDR33, VPS25, UBTF, UBL5, UBE2I, UBA52, TOP2A, THOC2, TBC1D3F, TAF1C, SRSF7, SRSF3, SRSF2, SPC25, SPC24, SNRPG, SNRPF, SNRPE, SNRPD3, SNRPD1,
SNRPA1, SMU1, SF3B5, SF3B4, SF3B3, SF3B6, SF1, SARS1, RRN3, RPS8, RPS7, RPS4X, RPS3, RPS28, RPS23, RPS20, RPS19, RPS15A, RPS15, RPS14, RPS12, RPL7A, RPL6, RPL5, RPL37A,
RPL34, RPL32, RPL31, RPL30, RPL3, RPL26, RPL24, RPL23, RPL21, RPL18A, RPL17, RPL15, RPL13, RPL12, RPA3, RGPD6, RBM14, RANGAP1, RAN, PUF60, PSMC3, PSMB6, PSMB3, PSMA6, PSMA3,
PRPF38A, PRPF31, PRPF19, PRELID1, PPWD1, PPIA, POLR2F, POLR2B, POLR2A, POLD1, PLK4, PLK1, PLGLB2, PHF5A, PHB2, PHB1, PCID2, NPIPA5, NIP7, SNU13, MCM7, MCM3AP, MAD2L1, LSM3, LCE1E,
KIF23, HSPE1, HSPD1, HSPA9, HSPA8, HNRNPK, H2BC15, H2BC7, H2BC3, GTPBP4, GPX4, FAM86B1, ESPL1, ERH, EIF6, EIF3B, EIF1AX, DYNLRB1, DNM2, DHDDS, DDX56, DBR1, CSE1L, CPSF3, CNOT3,
CKAP5, CFLAR, CENPM, CDC27, CDC16, BIRC5, BCL2L2-PABPN1, BANF1, AURKB, ATP6V1A, ATP6V0D1, ATP6V0C, ATP2A2, ALG1L1P, ALDOA, YARS1, XAB2, WEE1, TUBGCP4, PRAMEF6, EIF4A3, TUBGCP3, U2AF1, HNRNPU, CTDP1,
PNN, PRMT1, TUBB, NAA50, HEATR1, CDT1, RUVBL2, PPIL1, CIAO3, COPB1, GTF2B, SIL1, RPS11, LSM5, DYNC1I2, ACTR2, SF3B1, DARS1, EFTUD2, INTS11, MED20, EEF2, SRP54, NXT1, SART3,
WDR43, PSMA1, DAD1, PSMC2, TAF6, RPSA, PPAN, FBXO5, GINS1, LSM7, RPL7, RPLP1, IARS1, ERCC3, DDOST, UBE2D3, XRCC6, YBX1, NCBP2, SF3A3, KIF11, IMP3, PRPF38B, EAPP, DDX54,
PAFAH1B1, CHMP2A, TRA2B, HNRNPL, POLR1F, CDC7, CARS1, MFAP1, CDC20, RBX1, ANAPC1, PRC1, PCBP2, RBMX, TCP1, SOD1, MCL1, RPL23A, PCNA, IGBP1, AQR, RPS21, VPS28, RPL11, NARS1,
LSM2, CDK1, CCT3, FERMT2, SSU72, POLR2C, DTL, USP39, IPO11, CRNKL1, ACTR10, H2AC14, POLR3A, POLR2G, NUS1, SLU7, QARS1, PMPCB, MAK16, DKC1, ORC6, COPS2, LYRM4, PRPF40A, RSL24D1,
RPL19, SF3B2, NUP93, POLA2, WDR75, MPHOSPH10, HSD17B12, GSPT1, RPL7L1, RPA1, RPAP1, RPL10A, KPNB1, IPO13, PPP4C, RCC1, FNTB, SEC13, EEF1A1, RPS16, SRP19, WDR77, ISG20L2, RPL38, SPDL1,
KAT8, NUTF2, PPIL2, ACTL6A, GTF2E1, RPS5, SRBD1, PPP2CA, HAUS4, MYC, UFD1, VMP1, RRM1, CDK9, NSA2, MDN1, ANKLE2, TICRR, RPL36, KRTAP5-10, SNRNP25, ABCB7, NCAPG2, TUBA1B, NPLOC4,
BIRC2, LAS1L, GPKOW, BCAS2, VTA1, TUBGCP5, ECD, PSMA7, PSMD12, ISY1-RAB43, THOC5, MFN2, POLR3H, WDR1, KRT81, BUB3, SKP1, PRMT5, TSC2, KIN, MED22, TSC1, RFC5, EWSR1, MT1H,
PRAMEF5, CDC123, CENPW, PRIM1, ABCE1, LSM4, TSG101, NUP50, DHX9, COPZ1, SYMPK, SUPT16H, TRNT1, VCP, ARIH1, NAPA, NEDD1, ISCU, SMC4, ARF4, DHX15, SRSF1, RPF2, CENPK, HNRNPH1,
USP37, VCY, CLP1, PSMC4, AARS1, LUC7L3, ARPC4, RPLP2, SNW1, RNPC3, EIF2B2, DHX37, MCM5, MED4, USPL1, POLR2K, INTS9, GTF2E2, TRAPPC1, PRPF8, PSMB5, ITGB5, PAM16, THOC3, INCENP,
RASA2, TUBGCP2, ATP6V1B2, RRP12, TTC27, POLR3B, MARS1, RAE1, TTF2, CDC45, KCMF1, DDX47, COPS5, RPL36A, EXOSC4, ELL, LCMT1, SEM1, PSMB4, NRDE2, NIFK, ARL2, PSMA2, PCBP1, TUBG1,
DDX49, DDX39B, SNRPD2, CENPA, EIF3F, OSTC, RSL1D1, CDC5L, DDX21, CHEK1, ATL2, PPP1R10, COPS6, WTAP, VARS1, GPN1, NAA15, ISY1, WDR3, EIF4A1, PHAX, NOP16, RPP38, CCNK, MED31,
NUF2, EXOSC8, PKMYT1, NUBP1, SEC61A1, POLR1B, KARS1, CCNA2, RNF113A, NOL6, USP36, BRF1, RACK1, EIF3D, MEPCE, MED27, POLR1H, PSMA5, MT1E, HTATSF1, LARS1, PRPF4, EIF4E, SACM1L, NKAP,
PDCD7, CSNK1A1, RPL18, MAGOH, PPIL4, TARDBP, CCT8, RRS1, INTS2, KANSL2, EPRS1, SNAPC3, MED6, YKT6, CHAF1B, ANAPC10, NUP133, GNL3, SMC5, SNRNP70, HDAC3, NCAPH2, RPN2, 729574, NCBP1,
GAK, MED11, EXOSC3, SNUPN, HCFC1, DUT, CIAO2B, PRELID3B, DGCR8, CENPE, TFIP11, AAMP, TRAF2, ZC3H13, RAD51, TAF1B, SPCS3, ATP6AP1, NUP85, EXOSC7, EIF3A, PPP2R2A, CDC26, RPS18, CCT6A,
SKA1, FARSB, RHOQ, DCTN2, ATP5F1A, CHCHD4, DIMT1, POLR2E, GINS4, ATP6V1H, CSTF3, PAK1IP1, VMA22, TONSL, GTF2H2C, DHX36, H2AC15, DONSON, CPSF1, RAD51C, GRPEL1, WDR70, DMAP1, HJURP, DNTTIP2,
PSMD3, AKIRIN2, PWP2, PGAM4, HAUS3, INTS1, TRIM37, FECH, PSMC6, DHX16, ENY2, RPL35A, LCE1F, TUBGCP6, CHMP6, SUPT6H, CWC22, UTP15, NSF, POLD3, RPS27A, TRAPPC8, COPA, SNRPB, POLR1C,
DHX8, TUT1, TSR2, ALG1, EXOSC9, VIRMA, SDAD1, GRWD1, RPS24, WDR18, TERF1, KIF18A, SEC61G, EXOSC6, OTUB1, VDAC1, PSMD2, NUP214, PES1, PMF1, POLD2, HAUS5, ATP6AP2, EIF3CL, DDX20,
CLNS1A, PSMB7, NCAPG, CENPN, WDHD1, UTP20, FARSA, TTC1, WARS1, TXNL4A, SON, SF3A2, RPS9, NUDT21, NRF1, DDX10, CHERP, ATP6V1G1, ALG11, PRR13, RPL14, WDR82, TOP1, PSMD14, YJU2,
HAUS1, YTHDC1, DYNC1H1, SPOUT1, RINT1, GPN2, AUP1, RBBP8, RABGGTB, CLTC, CHMP5, HAUS6, GINS2, NAT10, TOPBP1, LTV1, TRAPPC3, MCM6, RPL35, STX18, TRMT112, TIMELESS, ILK, ATR, POLR2I,
POLR2L, POP1, UBAP1, CCNH, SDE2, ANAPC2, CDK7, ERLEC1, SF3A1, PFDN5, EIF3I, CSNK2B, NUP205, MRGBP, EIF2B4, RNF31, PABPC1, RBM17, RANBP1, ZNG1A, DDX27, SDHC, BRF2, BMS1, CCT7,
SNRNP40, ABT1, ETF1, RPL4, SLC35B1, NDUFC2-KCTD14, SKA3, DDX18, TBCD, TBCA, UROD, PSMB2, RPS13, SNRNP200, LSG1, NCAPD3, SEH1L, MCM2, U2AF2, ERVW-1, ATP6V1C1, KRTAP9-4, DCTN3, RTF2, PPP2R1A,
CDK11A, CPSF2, RPA2, MARCHF5, RPL22, RIOK2, RPAP2, DDX41, GET3, SNF8, POMP, RNF20, RFC4, POLR3K, ITGAV, RARS1, UBB, FCF1, RPLP0, SAP18, EXOSC2, H2BC9, TARS1, GPS1, SYF2,
RCL1, ALYREF, TOMM22, ACTR1A, UTP11, SUPT5H, TAF7, PGK1, SLC7A6OS, H2AB1, MRPL34, RPL13A, VPS37A, POLR2H, NMD3, RRM2, CCAR1, H2BC4, ANAPC5, EIF2B5, EIF2S3, PSMG3, UPF1, TPX2, SCD,
H2AC17, RFC3, CTNNBL1, SCFD1, WDR12, HERPUD1, BRD4, PFDN1, PTPN23, ATP6V1D, DNAJC13, CFAP298, NGDN, NUDC, ORC1, SNAPC2, AHCTF1, MED28, CINP, RPL27, BNIP1, MED26, MIS18BP1, CPSF6, DSN1,
PTBP1, IMP4, NUP155, BOP1, POLR3C, ATG9A, CRCP, XRCC5, USP17L5, MT1A, POTEJ, GARS1, ERCC2, DHX38, PFDN2, TRIM49D1, DHFR, ATP1A1, NEDD8, CEP192, PSMD6, TNPO3, BYSL, CENPC, PLRG1,
RBM25, EIF3C, DDX23, NOP56, EXOC3, ICE1, BRIX1, SAE1, PPP1R12A, RBBP6, DCTN5, ANAPC4, BUD23, POP5, ESS2, CDCA8, HYOU1, RSU1, SMC1A, NPM1, PSMD13, NOC2L, ALG14, TRAPPC2, ZNF830,
NAPG, COPE, NUP88, KDM8, DDX5, KNL1, WDR7, NUP160, FAM32A, TP53RK, MASTL, NUMA1, FNTA, YJU2B, TBCB, PRPF3, LYSET, RRP9, PNO1, NOP10, INTS4, LTO1, TUBA1C, MRPS21, NOL8,
POLE, CDC40, NOL10, OSGEP, RACGAP1, NOL9, ZNHIT6, PDCD5, SFSWAP, TIMM44, HAUS7, RFC2, NDC1, MAD2L2, HYPK, CDC6, NHP2, POLR2D, ERN1, TAPT1, SMC6, NOP14, EIF2B3, UBE2G2, EIF5,
H3C13, DDB1, SIN3A, UBE2C, NVL, TAF1, STT3A, TMEM258, ANAPC15, NSMCE2, USP7, IKBKG, RBBP5, H2AC16, GAPDH, XRN2, ACTR6, UBA2, RPL8, U2SURP, CD2BP2, GBF1, USP8, SRRT, RPS6,
NOL11, POLR1A, CSTF2, GTF2H2, UPF2, RBM10, KRTAP5-11, ISCA1, SRCAP, ATP6V1E1, RBSN, CDC42, INTS8, MED30, PRPF6, RRP7A, RAD21, MOB4, UXT, PMF1-BGLAP, KRTAP5-6, MCM4, NDOR1, SASS6, RPP14,
THOC1, THAP1, H2BC6, ELOC, VPS18, CNOT1, EBNA1BP2, GFER, MTBP, RRP1, POM121C, IFITM3, MT1B, DROSHA, PCF11, SRSF11, GUK1, NDUFAB1, EXOSC5, DNAJC17, TMED10, H2BC13, TOP3A, TRRAP, GTF3C1,
PSMA4, ATP5PB, RAB7A, SNRNP27, TRAPPC5, RNGTT, POLR3F, SSRP1, MED21, NUCLEOLIN, DHFR2, H3-4, CNOT7, H2BC11, BCLAF1, TGIF1, RUVBL1, UTP25, PPIE, CENPI, SKA2, ILF3, FBL, LIN52, TXN,
KIF4A, SENP6, CHMP3, SPRTN, MED9, PDRG1, PSMC1, CLASRP, PSMB1, TANGO6, EIF2S1, TLK2, CEBPZ, MTREX, SSX4, SUPV3L1, NUBP2, UTP6, TXNL4B, CDC23, RNF103-CHMP3, SRPRA, NAA10, CTCF, GABPA,
PSMG4, MCRS1, PREB, LIAS, CENPT, RAMAC, SNAPC1, VPS16, PSMD11, DSCR4, TPR, ARCN1, CFL1, SFPQ, NLE1, TGFBRAP1, NSL1, TRAPPC11, UBA1, GOLGA6A, SAP30BP, SNAPC5, ZNF492, PGAM1, PISD,
POLR3E, DTYMK, DNMT1, WDR36, INTS7, NDUFB3, PPP1CB, RBMXL1, NUFIP1, SMC2, ACIN1, SLC16A1, MAX, COX17, CEP55, OPA1, RPS2, DNAJC19, PELO, CCT5, HNRNPC, DDX59, RBM19, KRR1, H2AZ1,
ZNF141, MED14, OIP5, AFG3L2, MAPK7, PNPT1, POT1, XBP1, KRTAP21-1, WDR5, ACTR3, KRT86, SBNO1, STIL, CRCT1, UBE2J2, BCL2L1, FIP1L1, SLC3A2, ATP6V1F, RAB1A, UBE2J1, PDCD10, GEMIN5, LCE1A,
RPS19BP1, THOC7, TSLIG1, HGS, RNPS1, CCT2, UQCRH, LDHA, TSR1, TINF2, GNL3L, ATP5MG, FBXW11, FNBP4, DCTN6, ZCCHC9, EIF3J, DNAJA3, ARGLU1, CCT4, VBP1, MIB1, GEMIN8, SPCS2, ATP5MC2,
RPS10, EIF2S2, ATRIP, KRTAP12-4, ACTB, CHAF1A, TACC3, ARMC7, MCM3, POP7, GINS3, GTF2A2, SNRNP35, ZWINT, WDR83, RBM48, ATP6V0B, GTF2F1, INTS3, CRIPTO, KRABD4, AP1S2, PIK3C3, DDIT4, KYNU,
MAT2A, USP10, NSMCE3, NUP98, NOP9, ZNG1C, FKBP1A, EIF2B1, PRP4K, COPS8, TTK, CENPL, NDC80, DDX52, OTOP1, BRD2, RBM8A, EMC7, SMS, WDR25, UBE2L3, RBM42, DUXA, UBE2M, PFDN6,
SAMM50, RPN1, CEP85, ZNF638, CSNK2A3, SSX2, SLC7A5, MZT1, GTF2F2, H2AC6, GOSR2, MED17, GGTLC2, NUP153, RGPD1, OGT, GGPS1, CDC73, CRIPT, NOPCHAP1, ZC3H8, MMS22L, NFS1, KRTAP5-3, HMGCR,
NOTCH2NLA, ZC3H18, KRTAP5-1, C1D, NOM1, RBBP4, ZNF335, MAP1LC3B, PDE6H, ZNF407, NACA, RPAP3, HARS1, AATF, FDX2, CCDC102A, LSM6, TCERG1, MBTPS1, TOMM40, SLC25A38, POLA1, XCL1, HMGA1, TIMM9,
UBE2S, ALG10B, CDK4, DOHH, ALDOC, CAB39, NABP2, HNRNPA2B1, PRPF18, HUWE1, GNL2, ZPR1, GTF2H1, LIMS1, PGGT1B, NPAT, HNRNPA1, DDX24, SPAG5, TAF10, POTEM, SVBP, TRIP13, GEMIN7, GOT2,
NUP43, RBMX2, TBL3, PSMD1, CCDC59, GTF3C2, AFG2B, ZNF705D, TM2D1, COX6B1, POLE2, UVRAG, NFYC, KLC2, EIF3G, REV3L, POP4, NOL12, CLSPN, RMP64, NOL7, PPP1R8, LIMS3, CIRSR, BAP1,
MRPL57, ZNF285, H2BC8, RFT1, NAA38, PTMS, CDCA5, TNPO1, PM20D1, SPRR1B, PELP1, BCCIP, CTAG1B, MAP2K5, TIPIN, GML, ANGPTL5, UTP14A, CCDC86, IARS2, VPS54, SMG1, UBE2NL, ETFRF1, RAB1B,
SGO1, PWP1, TMEM183A, URB2, LCE2D, SNAPC4, RBM28, CWF19L2, DEXI, UBE2N, SRF, CCDC174, HSCB, E4F1, TIMM10, UBE2V1, ERCC6-PGBD3, DDX46, MED18, UBE2F, F8A3, SRFBP1, KRTAP4-11, H3C14, ECT2,
OGDH, PTPA, AK4, TGS1, NDUFB7, NAIP, VCX2, RAD17, CHMP1B, SMG5, PPA1, POTED, SPDYE1, COA5, RGPD2, SRP9, KPNA2, VMA21, CCDC12, FRYL, TEX10, MCM10, SRSF10, FAM86C1P, LGALS9,
RPP30, MAGEH1, HNRNPM, H2BC21, MED29, WBP1, CMC1, ATP23, RABL2A, DNAJC9, WBP11, ASCC3, COPG1, ALG13, PMPCA, CDAN1, TAF1A, DPY30, VCX, KRTAP9-2, VPS45, EEF1B2, KIF14, SLC25A5, YAE1,
TM2D3, CENPO, RMP24, SPRR2G, CACTIN, ZNHIT1, ARPC2, CWC25, ASH2L, ZNF85, COMMD3, DDX11, ANAPC11, RIOK1, PSMF1, H2BC26, POLR1G, VPS53, LAGE3, H2AC4, MYBBP1A, PPP4R2, GEMIN4, MARS2, CLEC18C,
PTTG1, KRTAP9-6, GPHRA, RNF40, RNF4, KNTC1, RTF1, IPO7
